Set: diphenylpyraline-3743
Species: Homo sapiens
Database: Harmonizome dataset CMAP Signatures of Differentially Expressed Genes for Small Molecules
Set type: small molecule perturbation
Association: gene-small molecule associations by differential expression of gene following small molecule perturbation
Measurement: gene expression by microarray

Increased expression (100):
NPPA, STAB2, GPR15, TJAP1, DMWD, PTPRN2, PHOX2B, RAD23B, MYEF2, RUNX1, SLC24A1, GALNT3, ZNF280B, WNT3, PRKCE, PRDX2, MMP14, GSPT1, PPP4R4, HAP1, IL32, CD52, PML, PGK2, KCNIP1,
SLC50A1, BLTP1, BMP7, CDC14B, FUBP1, TBK1, GPD2, TRPC3, CD22, OSBP2, RPL18, ABCC3, OPCML, CRLF1, LIMK2, FOXO4, FLJ22184, KRTAP9-9, PTPN11, TRIM23, NR4A2, HOXB5, TUBA3C, ERO1B, TGFA,
CLCN4, WIZ, SYN3, TET3, SRRT, CROCCP3, KCND3, ABL2, ARTN, PTPN21, FCAR, MEF2D, NRP1, PTGDS, ZBTB18, CALCR, ST3GAL4, PDE6C, TJP3, VPS9D1, IL1RN, MAP3K2, COPE, SIGLEC8, FER,
CLCN7, BCAS3, MMP25, TSC22D2, COL1A2, EGR1, CRHR2, PCDH7, CLDN11, NPTX1, CREB3L1, CST4, GDF2, CXCR4, CILK1, PGM5, GLB1L2, BBC3, PRDM2, SEL1L, HHAT, THAP3, TAF4B, TAOK2, BTNL3

Decreased expression (98):
- LOC202181
- H3C3 (H3 clustered histone 3)
- C6orf47 (chromosome 6 open reading frame 47)
- USP6 (ubiquitin specific peptidase 6)
- WDR62 (WD repeat domain 62)
- C1QTNF3 (C1q and TNF related 3)
- FBXL7 (F-box and leucine rich repeat protein 7)
- NPIPB15 (nuclear pore complex interacting protein family member B15)
- C8orf44 (chromosome 8 putative open reading frame 44)
- PARD6A (par-6 family cell polarity regulator alpha)
- GUCY1B2 (guanylate cyclase 1 soluble subunit beta 2 (pseudogene))
- NELL2 (neural EGFL like 2)
- ADAP2 (ArfGAP with dual PH domains 2)
- HIVEP3 (HIVEP zinc finger 3)
- PPP1R3C (protein phosphatase 1 regulatory subunit 3C)
- CDH19 (cadherin 19)
- ICAM4 (intercellular adhesion molecule 4 (Landsteiner-Wiener blood group))
- MELTF (melanotransferrin)
- DNAJA4 (DnaJ heat shock protein family (Hsp40) member A4)
- PRAMEF10 (PRAME family member 10)
- HOXC11 (homeobox C11)
- STEAP4 (STEAP4 metalloreductase)
- PMCHL1 (pro-melanin concentrating hormone like 1 (pseudogene))
- CDK6 (cyclin dependent kinase 6)
- H2AC17 (H2A clustered histone 17)
- ADAMTS5 (ADAM metallopeptidase with thrombospondin type 1 motif 5)
- IDI2-AS1 (IDI2 antisense RNA 1)
- S100A3 (S100 calcium binding protein A3)
- PAQR5 (progestin and adipoQ receptor family member 5)
- ADAMTS12 (ADAM metallopeptidase with thrombospondin type 1 motif 12)
- BEND5 (BEN domain containing 5)
- PLD2 (phospholipase D2)
- RGCC (regulator of cell cycle)
- LINC00312 (long independently transcribed non-coding RNA 312)
- ARHGAP24 (Rho GTPase activating protein 24)
- SULT1B1 (sulfotransferase family 1B member 1)
- TRAC (T cell receptor alpha constant)
- ELAVL3 (ELAV like RNA binding protein 3)
- PADI1 (peptidyl arginine deiminase 1)
- APH1B (aph-1B gamma-secretase subunit)
- CNIH3 (cornichon family AMPA receptor auxiliary protein 3)
- LSM14B (LSM family member 14B)
- TUT1 (terminal uridylyl transferase 1, U6 snRNA-specific)
- ELMO3 (engulfment and cell motility 3)
- ZNF529 (zinc finger protein 529)
- USP19 (ubiquitin specific peptidase 19)
- MBNL3 (muscleblind like splicing regulator 3)
- AK5 (adenylate kinase 5)
- FRMD1 (FERM domain containing 1)
- PRPH (peripherin)
- HIRA (histone cell cycle regulator)
- THBS3 (thrombospondin 3)
- NKX3-2 (NK3 homeobox 2)
- PCDHA9 (protocadherin alpha 9)
- H1-3 (H1.3 linker histone, cluster member)
- MRPL52 (mitochondrial ribosomal protein L52)
- NDP (norrin cystine knot growth factor NDP)
- FLJ21369
- MAP2 (microtubule associated protein 2)
- HOXA4 (homeobox A4)
- MLC1 (modulator of VRAC current 1)
- IL33 (interleukin 33)
- SP1 (Sp1 transcription factor)
- PSMB9 (proteasome 20S subunit beta 9)
- ENTREP1 (endosomal transmembrane epsin interactor 1)
- SLC14A1 (solute carrier family 14 member 1 (Kidd blood group))
- HOXA7 (homeobox A7)
- KCNMB4 (potassium calcium-activated channel subfamily M regulatory beta subunit 4)
- CORO7 (coronin 7)
- VGLL3 (vestigial like family member 3)
- SCIN (scinderin)
- CD82 (CD82 molecule)
- HAO2 (hydroxyacid oxidase 2)
- DNAH7 (dynein axonemal heavy chain 7)
- EXD3 (exonuclease 3'-5' domain containing 3)
- C1orf54 (chromosome 1 open reading frame 54)
- SGK2 (serum/glucocorticoid regulated kinase 2)
- EPPK1 (epiplakin 1)
- RAB30 (RAB30, member RAS oncogene family)
- TMEM74B (transmembrane protein 74B)
- HOXA1 (homeobox A1)
- CLSTN3 (calsyntenin 3)
- AHSG (alpha 2-HS glycoprotein)
- PIN1P1 (peptidylprolyl cis/trans isomerase, NIMA-interacting 1 pseudogene 1)
- ZNF268 (zinc finger protein 268)
- PCBP3 (poly(rC) binding protein 3)
- ZNF749 (zinc finger protein 749)
- PGLYRP4 (peptidoglycan recognition protein 4)
- BDKRB1 (bradykinin receptor B1)
- CEP41 (centrosomal protein 41)
- C3 (complement C3)
- TNFRSF8 (TNF receptor superfamily member 8)
- KCNS1 (potassium voltage-gated channel modifier subfamily S member 1)
- ZNF639 (zinc finger protein 639)
- TAF15 (TATA-box binding protein associated factor 15)
- DIO3 (iodothyronine deiodinase 3)
- CCDC7 (coiled-coil domain containing 7)
- CAMK4 (calcium/calmodulin dependent protein kinase IV)
